FBXO30
Homo sapiens, CM4AI KOLF21J CRISPRi Gene Perturbation Atlas, Harmonizome

Up-regulated genes (33):
- RBX1 (ring-box 1)
- IFT74 (intraflagellar transport 74)
- ACTG2 (actin gamma 2, smooth muscle)
- TMEM229A (transmembrane protein 229A)
- CALCA (calcitonin related polypeptide alpha)
- ASMT (acetylserotonin O-methyltransferase)
- ADAM18 (ADAM metallopeptidase domain 18)
- LMOD1 (leiomodin 1)
- SLC4A9 (solute carrier family 4 member 9)
- METTL24 (methyltransferase like 24)
- PRRT1 (proline rich transmembrane protein 1)
- VPS25 (vacuolar protein sorting 25 homolog)
- NSUN3 (NOP2/Sun RNA methyltransferase 3)
- GAPDHS (glyceraldehyde-3-phosphate dehydrogenase, spermatogenic)
- ELAPOR1 (endosome-lysosome associated apoptosis and autophagy regulator 1)
- CXCR2 (C-X-C motif chemokine receptor 2)
- VAC14 (VAC14 component of PIKFYVE complex)
- LTBR (lymphotoxin beta receptor)
- HSPA12B (heat shock protein family A (Hsp70) member 12B)
- TMIGD1 (transmembrane and immunoglobulin domain containing 1)
- UBE2L5 (ubiquitin conjugating enzyme E2 L5)
- MYZAP (myocardial zonula adherens protein)
- CARD18 (caspase recruitment domain family member 18)
- PCDHB15 (protocadherin beta 15)
- YY2 (YY2 transcription factor)
- IST1 (IST1 factor associated with ESCRT-III)
- HDIP1 (HDAC and MIER1 interacting protein 1)
- ITK (IL2 inducible T cell kinase)
- GDF3 (growth differentiation factor 3)
- TUBA1A (tubulin alpha 1a)
- IGFBP3 (insulin like growth factor binding protein 3)
- ENTREP1 (endosomal transmembrane epsin interactor 1)
- EBNA1BP2 (EBNA1 binding protein 2)
